Carm1 Causing Lethality Ep300 GSE152667 1
Homo sapiens, Enrichr library RNAseq Automatic GEO Signatures Human

Study: GSE152667
Set type: genes differentially expressed between conditions of a GEO RNA-seq study

Up-regulated or higher (250):
ABCA1, ABCA7, ABCD1, ABHD12B, ABHD15, ADA, ADAM10, ALDH5A1, ALDOC, ALOX5, ANKRD65, AOX1, ARHGEF12, ARHGEF18, ARSA, ASB13, ASXL1, ATOSA, ATP2A3, ATP8A1, BAHCC1, BCAS3, BEST3, BHLHE40, BIK,
BLNK, BRI3, BTG2, BTK, C10orf71, C14orf132, CALCOCO1, CARD14, CCNG2, CD24, CD38, CD58, CD72, CEMIP, CEP68, CEP70, CLBA1, CLCN5, CLCN7, CLIP2, CREBRF, CRYBG3, CTB-133G6.1, CUX1, CXXC4,
CYBC1, CYFIP2, DDIT4, DENND1B, DEPDC5, DIP2A, DNAJC5B, DNM1P47, DNMT3B, DNTT, DOK3, DYNC2H1, DYRK1B, DYRK3, EIF4A3, ELAPOR1, EME2, ENGASE, ENTPD4, FBXO32, FBXO44, FLCN, FLT1, FNIP1, FRY,
GAA, GAB3, GALNT7, GCNT1, GLRX, GM2A, GNG7, GNS, GPR18, GRAMD1B, GSDME, HBEGF, HBP1, HES6, HMCES, HSH2D, IGF2R, IL7R, ING4, IRF2BP2, ITGA6, KANK1, KDM1B, KDM4C, KDM5B,
KIF13A, KIFC2, KLHL24, KLHL6, LDC1P, LDLRAD4, LRIG1, LRRC28, LRRC56, LTBP2, MAN1A1, MAPKAPK2, MARCKSL1, MBP, MBTD1, MCTP2, MEF2C, MPEG1, MSI2, MT1X, MTHFR, MXD4, MXI1, MYLK3, NAV1,
NBR1, NCF4, NCKAP5L, NDRG1, NECAB3, NIN, NPC2, NPM1P25, NRBP2, NT5E, OFD1, OPLAH, ORAI3, P2RX1, PACS2, PAFAH2, PARP15, PBXIP1, PCDH9, PDCD4, PELI1, PELI2, PGGHG, PIK3AP1, PIK3IP1,
PITPNC1, PLD4, PLEKHG1, PLIN3, PLXNB1, PNRC1, PPFIBP2, PPM1H, PPP1R9B, PRDM15, PRNP, PROX1, PSAP, QPRT, QRSL1, QSOX1, RAB37, RAG1, RAG2, RALGDS, RAPGEF2, RASA3, RBM5, RCBTB1, RENBP,
REPIN1, RGMB, RHOBTB3, RHPN1, RIMKLB, RIMS3, RNF152, RNF213, RPS6KA1, RRAGD, SBDS, SCRN2, SECISBP2L, SERINC5, SESN3, SHROOM3, SLC26A11, SLC38A10, SLC43A2, SLC66A1, SLC6A8, SMIM14, SNN, SNX20, SNX22,
SNX9, SORL1, SOX2, ST3GAL5, STAT2, STAT3, STK24, SYS1, SYTL2, TASL, TASOR2, TBC1D16, TEC, TEP1, TFDP2, THBS3, TLCD5, TLN2, TLR7, TMEM273, TNFAIP3, TNFRSF13C, TP53INP1, TRIM22, TRIM44,
TRIM72, TRPM4, TSGA10, TUBB3, UAP1L1, UBASH3B, UMODL1, UNC13D, VAT1, VPS41, WDFY1, YPEL1, YPEL2, YPEL3, YPEL5, ZBED1, ZBTB33, ZBTB37, ZFTA, ZMAT3, ZNF106, ZNF394, ZNF608, ZNF627, ZNF775

Down-regulated or lower (250):
ACAT2, ADAM19, ADCY3, ANLN, APBB2, ARHGAP11A, ASF1B, ASPM, ATAD2, ATAD5, AURKA, AURKB, BIRC5, BLM, BMP7, BRCA1, BRCA2, BRIP1, BUB1, BUB1B, CCNA2, CCNB1, CCNB2, CCNF, CDC20,
CDC25A, CDC42BPB, CDC45, CDC6, CDC7, CDCA2, CDCA3, CDCA5, CDCA8, CDK1, CDKN3, CDT1, CENPE, CENPF, CENPI, CENPN, CENPU, CEP55, CHAF1A, CHAF1B, CHEK1, CIP2A, CIT, CKAP2L, CKS1B,
CLCN4, CLSPN, CSE1L, CTNNAL1, DARS2, DDIAS, DDX11, DDX39A, DEK, DEPDC1B, DHCR24, DIAPH3, DLGAP5, DNA2, DNMT1, DTL, E2F1, E2F2, E2F7, E2F8, EBP, ECT2, ERCC6L, ESPL1, EXO1,
EZH2, FABP5, FAM111A, FAM111B, FANCA, FANCD2, FANCG, FANCI, FBXO5, FEN1, FIGNL1, FOXM1, GINS1, GINS2, GTSE1, H1-2, H1-3, H1-5, H2AC12, H2AC21, H2AC8, H2AZ1, H2BC10, H2BC11, H2BC12,
H2BC12L, H2BC13, H2BC14, H2BC15, H2BC17, H2BC18, H2BC26, H2BC4, H2BC5, H2BC8, H3C7, H3C8, H4C1, H4C13, H4C14, H4C2, H4C3, H4C4, H4C5, H4C6, H4C8, HAUS8, HELLS, HJURP, HMGB1,
HMGB2, HMGB3, HNRNPA2B1, HSPA6, ICOSLG, INCENP, IQGAP3, ITPR3, KIF11, KIF14, KIF15, KIF18A, KIF18B, KIF20A, KIF20B, KIF22, KIF23, KIF2C, KIF4A, KIFC1, KNL1, KNTC1, KPNA2, LMNB1, MAD2L1,
MCM10, MCM2, MCM3, MCM4, MCM5, MCM6, MCM7, MCM8, MELK, MKI67, MMS22L, MTHFD1, MTHFD1L, MYBL2, NASP, NCAPD2, NCAPD3, NCAPG, NCAPG2, NCAPH, NDC1, NDC80, NEK2, NET1, NSD2,
NUF2, NUSAP1, ORC1, ORC6, P2RX5, PBK, PCNA, PEG10, PHGDH, PLEKHA2, PLK1, PLK4, POC1A, POLA1, POLA2, POLD1, POLE, POLQ, PRC1, PRR11, PTTG1, RACGAP1, RAD51, RAD51AP1, RAD54L,
RANBP1, RBBP7, RCC1, RECQL4, RFC3, RFC4, RRM1, RRM2, RUMY1, SACK1D, SHCBP1, SKA1, SLBP, SLC1A4, SLC43A3, SMC1A, SMC2, SMC4, SMS, SPAG5, SPC24, ST14, STIL, SUV39H1, TACC3,
TCF19, TFDP1, TICRR, TIMELESS, TMPO, TONSL, TOP2A, TPX2, TRIP13, TROAP, TTK, TUBA1B, TYMS, UBE2C, UBE2T, UHRF1, USP1, WDFY4, WDR62, WDR76, WEE1, XRCC2, ZGRF1, ZNF367, ZWINT
